Gene list: HI-TOPK-032_A-172
Species: Homo sapiens
Database: Harmonizome dataset Tahoe Therapeutics Tahoe 100M Perturbation Atlas
Description: HI-TOPK-032 perturbation in A-172 cell line (Tahoe Therapeutics)
Set type: drug perturbation
Association: gene-drug perturbation associations by differential expression of gene following drug perturbation
Measurement: gene expression by RNA-seq

Increased expression (100):
- PLAT (plasminogen activator, tissue type)
- CD44 (CD44 molecule (IN blood group))
- DCBLD2 (discoidin, CUB and LCCL domain containing 2)
- SPARC (secreted protein acidic and cysteine rich)
- HSP90AB1 (heat shock protein 90 alpha family class B member 1)
- CALM2 (calmodulin 2)
- ITGA2 (integrin subunit alpha 2)
- PLOD2 (procollagen-lysine,2-oxoglutarate 5-dioxygenase 2)
- MKI67 (marker of proliferation Ki-67)
- TOP2A (DNA topoisomerase II alpha)
- CENPF (centromere protein F)
- SRRM2 (serine/arginine repetitive matrix 2)
- HSP90AA1 (heat shock protein 90 alpha family class A member 1)
- HNRNPA2B1 (heterogeneous nuclear ribonucleoprotein A2/B1)
- ASPH (aspartate beta-hydroxylase)
- ASPM (assembly factor for spindle microtubules)
- FLNA (filamin A)
- SP100 (SP100 nuclear body protein)
- SPTBN1 (spectrin beta, non-erythrocytic 1)
- TPM3 (tropomyosin 3)
- LOX (lysyl oxidase)
- NT5E (5'-nucleotidase ecto)
- SERPINE1 (serpin family E member 1)
- THBS2 (thrombospondin 2)
- EIF2AK2 (eukaryotic translation initiation factor 2 alpha kinase 2)
- STC1 (stanniocalcin 1)
- NPM1 (nucleophosmin 1)
- GLIS3 (GLIS family zinc finger 3)
- MYH9 (myosin heavy chain 9)
- ARL6IP1 (ARL6 interacting reticulophagy regulator 1)
- CALR (calreticulin)
- DNMBP (dynamin binding protein)
- PPFIBP1 (PPFIB scaffold protein 1)
- SMC4 (structural maintenance of chromosomes 4)
- CKAP2 (cytoskeleton associated protein 2)
- SMAD3 (SMAD family member 3)
- TPX2 (TPX2 microtubule nucleation factor)
- GAPDH (glyceraldehyde-3-phosphate dehydrogenase)
- NHS (NHS actin remodeling regulator)
- FUS (FUS DNA/RNA binding protein)
- SVIL (supervillin)
- ANKRD11 (ankyrin repeat domain 11)
- AKAP12 (A-kinase anchoring protein 12)
- DOCK5 (dedicator of cytokinesis 5)
- SERPINB6 (serpin family B member 6)
- FLNB (filamin B)
- LAMC1 (laminin subunit gamma 1)
- SON (SON DNA and RNA binding protein)
- HNRNPH1 (heterogeneous nuclear ribonucleoprotein H1)
- DST (dystonin)
- SCLT1 (sodium channel and clathrin linker 1)
- EHBP1 (EH domain binding protein 1)
- OAS3 (2'-5'-oligoadenylate synthetase 3)
- PITPNC1 (phosphatidylinositol transfer protein cytoplasmic 1)
- HSPA8 (heat shock protein family A (Hsp70) member 8)
- ADAR (adenosine deaminase RNA specific)
- STAT1 (signal transducer and activator of transcription 1)
- NEK7 (NIMA related kinase 7)
- PTPN14 (protein tyrosine phosphatase non-receptor type 14)
- SET (SET nuclear proto-oncogene)
- CENPE (centromere protein E)
- VEGFC (vascular endothelial growth factor C)
- MPRIP (myosin phosphatase Rho interacting protein)
- WWTR1 (WW domain containing transcription regulator 1)
- SPATS2L (spermatogenesis associated serine rich 2 like)
- CDC42BPA (CDC42 binding protein kinase alpha)
- LAMB1 (laminin subunit beta 1)
- DNAJC5 (DnaJ heat shock protein family (Hsp40) member C5)
- MSN (moesin)
- KIF14 (kinesin family member 14)
- LMO7 (LIM domain 7)
- HIVEP3 (HIVEP zinc finger 3)
- BAZ1B (bromodomain adjacent to zinc finger domain 1B)
- KIF4A (kinesin family member 4A)
- CKAP5 (cytoskeleton associated protein 5)
- ANLN (anillin, actin binding protein)
- GFPT2 (glutamine--fructose-6-phosphate transaminase 2)
- PARP14 (poly(ADP-ribose) polymerase family member 14)
- SAMHD1 (SAM and HD domain containing deoxynucleoside triphosphate triphosphohydrolase 1)
- SGO2 (shugoshin 2)
- HNRNPU (heterogeneous nuclear ribonucleoprotein U)
- CDK6 (cyclin dependent kinase 6)
- CDK5RAP2 (CDK5 regulatory subunit associated protein 2)
- SAMD9L (sterile alpha motif domain containing 9 like)
- DDX60L (DExD/H-box 60 like)
- MT2A (metallothionein 2A)
- IGFBP7 (insulin like growth factor binding protein 7)
- DTX3L (deltex E3 ubiquitin ligase 3L)
- CAPRIN1 (cell cycle associated protein 1)
- NFE2L1 (NFE2 like bZIP transcription factor 1)
- NCKAP1 (NCK associated protein 1)
- IQGAP3 (IQ motif containing GTPase activating protein 3)
- HMMR (hyaluronan mediated motility receptor)
- FAT1 (FAT atypical cadherin 1)
- ITGB1 (integrin subunit beta 1)
- ACER3 (alkaline ceramidase 3)
- JMJD1C (jumonji domain containing 1C)
- NALF1 (NALCN channel auxiliary factor 1)
- THSD4 (thrombospondin type 1 domain containing 4)
- YWHAE (tyrosine 3-monooxygenase/tryptophan 5-monooxygenase activation protein epsilon)

Decreased expression (100):
- HSPA5 (heat shock protein family A (Hsp70) member 5)
- ABCA1 (ATP binding cassette subfamily A member 1)
- DLG1 (discs large MAGUK scaffold protein 1)
- ADAMTS6 (ADAM metallopeptidase with thrombospondin type 1 motif 6)
- ABI3BP (ABI family member 3 binding protein)
- CSTB (cystatin B)
- VIM (vimentin)
- TMSB10 (thymosin beta 10)
- FN1 (fibronectin 1)
- NDRG1 (N-myc downstream regulated 1)
- KCNMA1 (potassium calcium-activated channel subfamily M alpha 1)
- ZFP36L1 (ZFP36 like 1 zinc finger CCCH-type)
- COL5A1 (collagen type V alpha 1 chain)
- SLC39A11 (solute carrier family 39 member 11)
- B2M (beta-2-microglobulin)
- RABGEF1 (RAB guanine nucleotide exchange factor 1)
- TAGLN2 (transgelin 2)
- AHNAK (AHNAK nucleoprotein)
- POTEF (POTE ankyrin domain family member F)
- SCD (stearoyl-CoA desaturase)
- S100A6 (S100 calcium binding protein A6)
- MARCKS (myristoylated alanine rich protein kinase C substrate)
- SUCNR1 (succinate receptor 1)
- TRIO (trio Rho guanine nucleotide exchange factor)
- SEMA5A (semaphorin 5A)
- SLC38A1 (solute carrier family 38 member 1)
- MSI2 (musashi RNA binding protein 2)
- LOXL2 (lysyl oxidase like 2)
- RPS6KA2 (ribosomal protein S6 kinase A2)
- PTMA (prothymosin alpha)
- P4HB (prolyl 4-hydroxylase subunit beta)
- COL8A1 (collagen type VIII alpha 1 chain)
- LDHA (lactate dehydrogenase A)
- ZC3HAV1 (zinc finger CCCH-type containing, antiviral 1)
- SERPINE2 (serpin family E member 2)
- SQSTM1 (sequestosome 1)
- ARHGEF10 (Rho guanine nucleotide exchange factor 10)
- BHLHE40 (basic helix-loop-helix family member e40)
- HSP90B1 (heat shock protein 90 beta family member 1)
- RAB1A (RAB1A, member RAS oncogene family)
- MRPS6 (mitochondrial ribosomal protein S6)
- CDC42EP3 (CDC42 effector protein 3)
- DIRAS3 (DIRAS family GTPase 3)
- FTL (ferritin light chain)
- TIMP2 (TIMP metallopeptidase inhibitor 2)
- SLC5A3 (solute carrier family 5 member 3)
- INSIG1 (insulin induced gene 1)
- S100A4 (S100 calcium binding protein A4)
- LRRFIP1 (LRR binding FLII interacting protein 1)
- GBE1 (1,4-alpha-glucan branching enzyme 1)
- RTN4 (reticulon 4)
- PODXL (podocalyxin like)
- TTC3 (tetratricopeptide repeat domain 3)
- IRF2BP2 (interferon regulatory factor 2 binding protein 2)
- CD109 (CD109 molecule)
- P4HA2 (prolyl 4-hydroxylase subunit alpha 2)
- OGA (O-GlcNAcase)
- SORBS2 (sorbin and SH3 domain containing 2)
- ERO1A (endoplasmic reticulum oxidoreductase 1 alpha)
- SH3BP5 (SH3 domain binding protein 5)
- IFIT2 (interferon induced protein with tetratricopeptide repeats 2)
- RPL35A (ribosomal protein L35a)
- SLC25A37 (solute carrier family 25 member 37)
- MYADM (myeloid associated differentiation marker)
- LOC112694756 (uncharaterized LOC112694756)
- MEIS2 (Meis homeobox 2)
- CACNA2D3 (calcium voltage-gated channel auxiliary subunit alpha2delta 3)
- PGK1 (phosphoglycerate kinase 1)
- IFIT3 (interferon induced protein with tetratricopeptide repeats 3)
- PRKAG2 (protein kinase AMP-activated non-catalytic subunit gamma 2)
- EGFR (epidermal growth factor receptor)
- SPAG9 (sperm associated antigen 9)
- ULK1 (unc-51 like autophagy activating kinase 1)
- TAX1BP1 (Tax1 binding protein 1)
- HLA-B (major histocompatibility complex, class I, B)
- MAP1B (microtubule associated protein 1B)
- GARS1 (glycyl-tRNA synthetase 1)
- LIMS1 (LIM zinc finger domain containing 1)
- KRT81 (keratin 81)
- S100A11 (S100 calcium binding protein A11)
- ZMYND8 (zinc finger MYND-type containing 8)
- P4HA1 (prolyl 4-hydroxylase subunit alpha 1)
- TNS3 (tensin 3)
- MX2 (MX dynamin like GTPase 2)
- ZEB1 (zinc finger E-box binding homeobox 1)
- AUTS2 (activator of transcription and developmental regulator AUTS2)
- COPA (coat protein complex I subunit alpha)
- CANX (calnexin)
- SDK1 (sidekick cell adhesion molecule 1)
- KCNQ5 (potassium voltage-gated channel subfamily Q member 5)
- COL5A2 (collagen type V alpha 2 chain)
- PRSS23 (serine protease 23)
- SOD2 (superoxide dismutase 2)
- LMNA (lamin A/C)
- GTF2IRD1 (GTF2I repeat domain containing 1)
- SEC31A (SEC31 homolog A, COPII component)
- FAM107B (family with sequence similarity 107 member B)
- BIRC6 (baculoviral IAP repeat containing 6)
- MMP12 (matrix metallopeptidase 12)
- FNIP1 (folliculin interacting protein 1)
